Organism: Homo sapiens
Source: Harmonizome dataset Carcinogenome Chemical Perturbation Carcinogenicity Signatures
Set type: small molecule perturbation
Association: gene-small molecule perturbation associations by differential expression of gene following small molecule perturbation
Measurement: gene expression by L1000 assay

Increased expression (26):
- RRS1 (regulator of ribosome synthesis 1)
- HERC6 (HECT and RLD domain containing E3 ubiquitin protein ligase family member 6)
- ABCC5 (ATP binding cassette subfamily C member 5)
- CARMIL1 (capping protein regulator and myosin 1 linker 1)
- UBQLN2 (ubiquilin 2)
- CYCS (cytochrome c, somatic)
- KCNK1 (potassium two pore domain channel subfamily K member 1)
- HDGFL3 (HDGF like 3)
- BLMH (bleomycin hydrolase)
- GPATCH8 (G-patch domain containing 8)
- CHN1 (chimerin 1)
- CCNF (cyclin F)
- PRPF38B (pre-mRNA processing factor 38B)
- HOXB3 (homeobox B3)
- PCDHB11 (protocadherin beta 11)
- SAMHD1 (SAM and HD domain containing deoxynucleoside triphosphate triphosphohydrolase 1)
- MRPS33 (mitochondrial ribosomal protein S33)
- DHX16 (DEAH-box helicase 16)
- SMARCD2 (SWI/SNF related BAF chromatin remodeling complex subunit D2)
- SLC25A46 (solute carrier family 25 member 46)
- GIPC1 (GIPC PDZ domain containing family member 1)
- CCP110 (centriolar coiled-coil protein 110)
- IKBKE (inhibitor of nuclear factor kappa B kinase subunit epsilon)
- DDX42 (DEAD-box helicase 42)
- NOSIP (nitric oxide synthase interacting protein)
- CORO1A (coronin 1A)

Decreased expression (21):
TSEN2, DERA, CCNB2, ZNF586, PKIG, HMGCS1, PPP2R5E, BPHL, MAP4K4, RAI14, EIF5, PEG10, EGF, AZGP1, RFC2, PLA2G12A, PRPF4, PDZK1, SNX16, BAD, NUSAP1

Gene set: CRCGN014_HEPG2_3H:L06
UnTrt perturbation at 3 h in HEPG2 (Carcinogenome)
